Organism: Homo sapiens
Source: Harmonizome dataset Carcinogenome Chemical Perturbation Carcinogenicity Signatures
Set type: small molecule perturbation
Association: gene-small molecule perturbation associations by differential expression of gene following small molecule perturbation
Measurement: gene expression by L1000 assay

Increased expression (27):
- GRB10 (growth factor receptor bound protein 10)
- SLC35A1 (solute carrier family 35 member A1)
- SERPINE1 (serpin family E member 1)
- NLRP4 (NLR family pyrin domain containing 4)
- DLK1 (delta like non-canonical Notch ligand 1)
- MICALL1 (MICAL like 1)
- MAP2K5 (mitogen-activated protein kinase kinase 5)
- IKZF1 (IKAROS family zinc finger 1)
- ABHD4 (abhydrolase domain containing 4, N-acyl phospholipase B)
- SPARC (secreted protein acidic and cysteine rich)
- LOXL1 (lysyl oxidase like 1)
- KYAT1 (kynurenine aminotransferase 1)
- SLC2A10 (solute carrier family 2 member 10)
- PYGB (glycogen phosphorylase B)
- DUSP6 (dual specificity phosphatase 6)
- HMGA2 (high mobility group AT-hook 2)
- HAUS4 (HAUS augmin like complex subunit 4)
- IL33 (interleukin 33)
- CAPRIN2 (caprin family member 2)
- PPM1F (protein phosphatase, Mg2+/Mn2+ dependent 1F)
- CCNH (cyclin H)
- HLTF (helicase like transcription factor)
- RRAS (RAS related)
- NAP1L3 (nucleosome assembly protein 1 like 3)
- TTC31 (tetratricopeptide repeat domain 31)
- ACOT13 (acyl-CoA thioesterase 13)
- EGR1 (early growth response 1)

Decreased expression (45):
- HEATR1 (HEAT repeat containing 1)
- ANXA3 (annexin A3)
- VDAC1 (voltage dependent anion channel 1)
- DUSP14 (dual specificity phosphatase 14)
- PLK2 (polo like kinase 2)
- ZDHHC6 (zDHHC palmitoyltransferase 6)
- TXNDC9 (thioredoxin domain containing 9)
- DNTTIP2 (deoxynucleotidyltransferase terminal interacting protein 2)
- DBI (diazepam binding inhibitor, acyl-CoA binding protein)
- ZMPSTE24 (zinc metallopeptidase STE24)
- NFIL3 (nuclear factor, interleukin 3 regulated)
- PLK1 (polo like kinase 1)
- GRWD1 (glutamate rich WD repeat containing 1)
- ITGAE (integrin subunit alpha E)
- RSU1 (Ras suppressor protein 1)
- DHX29 (DExH-box helicase 29)
- ZNF35 (zinc finger protein 35)
- LZTFL1 (leucine zipper transcription factor like 1)
- ASB6 (ankyrin repeat and SOCS box containing 6)
- HSPBP1 (HSPA (Hsp70) binding protein 1)
- POLR3B (RNA polymerase III subunit B)
- SLC61A1 (solute carrier family 61 member 1)
- KBTBD4 (kelch repeat and BTB domain containing 4)
- PRPF31 (pre-mRNA processing factor 31)
- ABRAXAS2 (abraxas 2, BRISC complex subunit)
- PRDM4 (PR/SET domain 4)
- CEMIP2 (cell migration inducing hyaluronidase 2)
- ARFIP2 (ARF interacting protein 2)
- NSDHL (NAD(P) dependent 3-beta-hydroxysteroid dehydrogenase NSDHL)
- HARS1 (histidyl-tRNA synthetase 1)
- ABCA7 (ATP binding cassette subfamily A member 7)
- OBI1 (ORC ubiquitin ligase 1)
- NLRP2B (NLR family pyrin domain containing 2B)
- SPAG1 (sperm associated antigen 1)
- SKP1 (S-phase kinase associated protein 1)
- PDF (peptide deformylase, mitochondrial)
- BAG1 (BAG cochaperone 1)
- TFB2M (transcription factor B2, mitochondrial)
- EAPP (E2F associated phosphoprotein)
- ATP6V0D1 (ATPase H+ transporting V0 subunit d1)
- CLTB (clathrin light chain B)
- SLC25A46 (solute carrier family 25 member 46)
- TUBA4B (tubulin alpha 4b)
- GTF2H1 (general transcription factor IIH subunit 1)
- EIF6 (eukaryotic translation initiation factor 6)

Gene list: CRCGN015_MCF10A_48H:I07
phenformin 100.46 um perturbation at 48 h in MCF10A (Carcinogenome)
